Organism: Homo sapiens
Source: Enrichr library Proteomics Drug Atlas 2023
Set type: proteins whose abundance changes after treatment with a compound
Resource: https://www.nature.com/articles/s41587-022-01539-0

Up-regulated or higher (145):
SLC1A3, GFPT2, PPIA, ZNF672, NUCB1, TYSND1, TUBB3, PTEN, KDM4B, FKBP14, CNPY2, CACNB3, TMTC2, NME2, CTBS, LOXL2, RCAN3, ITGA7, UBQLN4, MRPS24, RPS8, UNKL, DUSP7, DOHH, MYO9A,
ATP9B, CSTF2, SOX4, SLC38A2, ARHGEF3, PTP4A1, ALG14, MIGA2, DCLK2, RBM33, NFAT5, TNS2, H1-3, HYKK, ALKBH6, HSPG2, FAM8A1, MSX1, FGFBP1, RPS27L, TEP1, GATC, PCLO, GAPDHS, ZBTB24,
COX5A, AZGP1, RPS26, TIAM1, PCDH1, TOR3A, GREB1, TRIM2, APOBEC3G, PDCD4, UQCRFS1, TLN2, SERPINE1, CYP24A1, TTLL4, NRBF2, SESTD1, SAT2, RIPK4, ZCCHC24, CYP1A1, RPL10A, TOX2, PPP2R3A, SP100,
BMP4, CNTNAP4, MAGEA2, VCAN, FKBP1A, RPL12, SAXO6, MTFR1L, ARSD, SCD5, YAP1, RGPD8, VWA1, PBXIP1, KLHL24, TNRC6C, PACSIN1, HNRNPA2B1, UBC, PNKD, CAMKK1, SET, ZNF431, RPL14, GPRC5C,
LDB1, TMSB10, STMN2, SNRPC, HSCB, SEMA3B, LEPROTL1, PGAM1, RPE, PLD6, ATG2A, COMMD8, CLTA, MCFD2, MEX3C, H1-2, HMBOX1, ALDOA, SHFL, MYL3, H1-5, HSPA8, WNT16, ANK3, CDC42EP3,
IL27RA, RNF185, MYCBP, ANKH, MYL6, EZR, SS18L1, HSPD1, IFNGR1, DCAF10, FRK, TJP3, HMGCR, RPS25, TIMP2, CHPF2, PPM1H, LDHA, TFDP2, RPLP1

Down-regulated or lower (145):
- ADIPOR1 (adiponectin receptor 1)
- AKNA (AT-hook transcription factor)
- ALAS1 (5'-aminolevulinate synthase 1)
- ANKRD46 (ankyrin repeat domain 46)
- ATXN7L3B (ataxin 7 like 3B)
- AXL (AXL receptor tyrosine kinase)
- B3GALT6 (beta-1,3-galactosyltransferase 6)
- BAD (BCL2 associated agonist of cell death)
- BAG1 (BAG cochaperone 1)
- BET1L (Bet1 golgi vesicular membrane trafficking protein like)
- BLOC1S4 (biogenesis of lysosomal organelles complex 1 subunit 4)
- CALCOCO2 (calcium binding and coiled-coil domain 2)
- CDC20 (cell division cycle 20)
- CDC6 (cell division cycle 6)
- CDKN3 (cyclin dependent kinase inhibitor 3)
- CERCAM (cerebral endothelial cell adhesion molecule)
- CIRBP (cold inducible RNA binding protein)
- CKS2 (CDC28 protein kinase regulatory subunit 2)
- CLN8 (CLN8 transmembrane ER and ERGIC protein)
- CNTNAP1 (contactin associated protein 1)
- COL6A3 (collagen type VI alpha 3 chain)
- CREBZF (CREB/ATF bZIP transcription factor)
- CRY2 (cryptochrome circadian regulator 2)
- CUX1 (cut like homeobox 1)
- DENND3 (DENN domain containing 3)
- DENND4A (DENN domain containing 4A)
- DYSF (dysferlin)
- ELL2 (elongation factor for RNA polymerase II 2)
- ERVK3-1 (endogenous retrovirus group K3 member 1)
- F13A1 (coagulation factor XIII A chain)
- F2RL1 (F2R like trypsin receptor 1)
- FAM241A (family with sequence similarity 241 member A)
- FAM241B (family with sequence similarity 241 member B)
- FAM76A (family with sequence similarity 76 member A)
- FAN1 (FANCD2 and FANCI associated nuclease 1)
- FAT4 (FAT atypical cadherin 4)
- FEM1A (fem-1 homolog A)
- FER1L5 (fer-1 like family member 5)
- FOXRED2 (FAD dependent oxidoreductase domain containing 2)
- FRS2 (fibroblast growth factor receptor substrate 2)
- GALNT14 (polypeptide N-acetylgalactosaminyltransferase 14)
- GMDS (GDP-mannose 4,6-dehydratase)
- GOLGA5 (golgin A5)
- GOSR2 (golgi SNAP receptor complex member 2)
- GPCPD1 (glycerophosphocholine phosphodiesterase 1)
- GPRIN1 (G protein regulated inducer of neurite outgrowth 1)
- GUK1 (guanylate kinase 1)
- HPS4 (HPS4 biogenesis of lysosomal organelles complex 3 subunit 2)
- IFITM3 (interferon induced transmembrane protein 3)
- IPPK (inositol-pentakisphosphate 2-kinase)
- IRF5 (interferon regulatory factor 5)
- IVNS1ABP (influenza virus NS1A binding protein)
- JMJD4 (jumonji domain containing 4)
- JUN (Jun proto-oncogene, AP-1 transcription factor subunit)
- KLK6 (kallikrein related peptidase 6)
- LMO4 (LIM domain only 4)
- LMO7 (LIM domain 7)
- LRRC28 (leucine rich repeat containing 28)
- MAPDA (N6-Methyl-AMP deaminase)
- MB21D2 (Mab-21 domain containing 2)
- MOSPD1 (motile sperm domain containing 1)
- MTFP1 (mitochondrial fission process 1)
- MYBPC1 (myosin binding protein C1)
- MYOF (myoferlin)
- NAGPA (N-acetylglucosamine-1-phosphodiester alpha-N-acetylglucosaminidase)
- NUDT6 (nudix hydrolase 6)
- ODC1 (ornithine decarboxylase 1)
- OSER1 (oxidative stress responsive serine rich 1)
- PAH (phenylalanine hydroxylase)
- PDSS1 (decaprenyl diphosphate synthase subunit 1)
- PIGA (phosphatidylinositol glycan anchor biosynthesis class A)
- PIGH (phosphatidylinositol glycan anchor biosynthesis class H)
- PIP4P1 (phosphatidylinositol-4,5-bisphosphate 4-phosphatase 1)
- PIP4P2 (phosphatidylinositol-4,5-bisphosphate 4-phosphatase 2)
- PLAAT3 (phospholipase A and acyltransferase 3)
- PLIN2 (perilipin 2)
- POC5 (POC5 centriolar protein)
- POLG (DNA polymerase gamma, catalytic subunit)
- POLR2K (RNA polymerase II, I and III subunit K)
- PPARD (peroxisome proliferator activated receptor delta)
- PREB (prolactin regulatory element binding)
- PRELID1 (PRELI domain containing 1)
- PRELID3B (PRELI domain containing 3B)
- PSIP1 (PC4 and SRSF1 interacting protein 1)
- PTK2B (protein tyrosine kinase 2 beta)
- RADX (RPA1 related single stranded DNA binding protein, X-linked)
- RAET1G (retinoic acid early transcript 1G)
- RILPL1 (Rab interacting lysosomal protein like 1)
- RNFT2 (ring finger protein, transmembrane 2)
- RNPEPL1 (arginyl aminopeptidase like 1)
- RRM2 (ribonucleotide reductase regulatory subunit M2)
- RTN4R (reticulon 4 receptor)
- RWDD2B (RWD domain containing 2B)
- SAPCD2 (suppressor APC domain containing 2)
- SELENOM (selenoprotein M)
- SELENOT (selenoprotein T)
- SEMA7A (semaphorin 7A (JohnMiltonHagen blood group))
- SESN2 (sestrin 2)
- SFR1 (SWI5 dependent homologous recombination repair protein 1)
- SLC25A17 (solute carrier family 25 member 17)
- SLC30A3 (solute carrier family 30 member 3)
- SLC38A7 (solute carrier family 38 member 7)
- SLC39A3 (solute carrier family 39 member 3)
- SLC39A4 (solute carrier family 39 member 4)
- SLC43A2 (solute carrier family 43 member 2)
- SLC7A11 (solute carrier family 7 member 11)
- SLC7A5 (solute carrier family 7 member 5)
- SMPD4 (sphingomyelin phosphodiesterase 4)
- SOX7 (SRY-box transcription factor 7)
- SP110 (SP110 nuclear body protein)
- SPATA2 (spermatogenesis associated 2)
- SPTBN5 (spectrin beta, non-erythrocytic 5)
- SREBF1 (sterol regulatory element binding transcription factor 1)
- SRRD (SRR1 domain containing)
- STC2 (stanniocalcin 2)
- STX12 (syntaxin 12)
- TDG (thymine DNA glycosylase)
- TIGD2 (tigger transposable element derived 2)
- TMEM179B (transmembrane protein 179B)
- TMUB1 (transmembrane and ubiquitin like domain containing 1)
- TNFRSF1A (TNF receptor superfamily member 1A)
- TOP2A (DNA topoisomerase II alpha)
- TPM4 (tropomyosin 4)
- TRIM41 (tripartite motif containing 41)
- TRMT44 (tRNA methyltransferase 44 homolog)
- TSC22D2 (TSC22 domain family member 2)
- TSPAN5 (tetraspanin 5)
- TTC17 (tetratricopeptide repeat domain 17)
- TXNL4B (thioredoxin like 4B)
- UBN2 (ubinuclein 2)
- UBXN2B (UBX domain protein 2B)
- UNC13C (unc-13 homolog C)
- UPP1 (uridine phosphorylase 1)
- USE1 (unconventional SNARE in the ER 1)
- VAMP3 (vesicle associated membrane protein 3)
- VAMP7 (vesicle associated membrane protein 7)
- VMA12 (vacuolar ATPase assembly factor VMA12)
- VRK2 (VRK serine/threonine kinase 2)
- WASHC3 (WASH complex subunit 3)
- XRCC2 (X-ray repair cross complementing 2)
- ZFPL1 (zinc finger protein like 1)
- ZNF239 (zinc finger protein 239)
- ZNF317 (zinc finger protein 317)
- ZNF581 (zinc finger protein 581)
- ZNF92 (zinc finger protein 92)

Gene list: Turofexorate
